Organism: Homo sapiens
Source: Enrichr library Old CMAP
Set type: genes differentially expressed after treatment with a drug or compound
Resource: http://www.broadinstitute.org/cmap/

Up-regulated or higher (100):
INHBE, PLVAP, TM4SF20, POMT2, ZNF532, SLC67A1-AS, SLCO4C1, ERAP1, MEAK7, PHF7, CDA, MARK4, GTPBP1, WHRN, SPTBN5, DAPK1, CHST2, COL13A1, COL4A2, COMP, MYLK, ATN1, KDM5C, ZFP2, IQCK,
TAPBP, CCL17, GAS6, SMAD3, FNTB, TLN2, FBXO40, CARD14, TRIM2, ITGA2B, LTBP2, CD55, ZNF407, EIF2S2, GFER, ARID4B, IFNA17, ZNF224, FABP3, SNCA, RHOBTB2, LOC100288758, SUGP1, ACVR1B, TSC22D2,
GAMT, PRKAR2A, CDC42BPA, KMT5A, PAX2, FGD1, LPIN1, APBB2, HPGD, ATRNL1, GOLGA8A, HFE, ULBP1, CHAC1, CLEC7A, INSIG1, RNF122, KMT2D, SLC7A11, GAS7, TSBP1, GNGT1, OPCML, PLPP3, CD34,
CAPN10, EFS, FAXDC2, SPRR2B, PLAAT2, KRT83, FLJ11292, FOLR1, SEMA6A, NHLH2, HERC2P3, N4BP2L1, IL36RN, ZC3H7B, EMID1, ALPG, BMP1, RABEP2, PMFBP1, SLC30A3, MARS1, SRGAP3, CCNG2, SNX13, DDIT4

Down-regulated or lower (100):
ABCA11P, ACTL8, ACTR3B, ADAM15, AFAP1, APOO, ARHGEF26, ARMC6, ASPSCR1, ATAD5, B3GNT2, BAX, BCL11B, BMP15, C1orf159, CCDC85C, CCND3, CEBPA, CHMP6, CLDN17, DDX43, DNAJC28, DOCK4, DUSP2, FBXW12,
FSTL3, GALK1, GPC3, GRPR, GTF2I, GTF3C5, GUCY1B2, H2AC13, HIRA, HSD17B1, INF2, IRF2BP1, KHDRBS2, LLPH, LOC257152, LOC285830, LOXL3, LRP3, LRRC49, MAGI1, MATK, MC1R, MPP3, NECAP2, NFS1,
NIPAL2, NPTX1, NUP62CL, ODZ3, OR2F1, ORC1, PCSK7, PIGH, PIM2, PLEKHO1, POLR3G, PTCD2, PTTG3P, RAB11FIP5, RNASEL, RNF121, RNF19A, RRP9, RRS1, SCAI, SLC17A2, SLC17A5, SLC9A2, SLIT2, SNIP1,
SPAG4, SUV39H2, TBX19, TCHH, TGFBRAP1, TMC7, TNKS2, TRMT9B, TTC4, UBE2NL, UNC119, USP5, VCPIP1, VEGFB, VPS50, WDR76, ZNF10, ZNF204P, ZNF324, ZNF35, ZNF365, ZNF552, ZNF816, ZNF862, ZSWIM1

Gene set: tonzonium bromide-6457
